Gene list: GPR142 knockdown 96h A375
Species: Homo sapiens
Database: Enrichr library L1000 Kinase and GPCR Perturbations
Set type: genes differentially expressed after knockdown, knockout, mutation or overexpression of the named gene
Resource: https://clue.io/

Up-regulated or higher (300):
PTPN11, AP1S1, QTMAN, MTARC2, BAZ1B, CCNK, OR2H1, KCNG2, VWA8, SRP14, PEX12, SLC25A30, MFN2, UFM1, MTSS2, SLC5A5, KCND3, PTPRR, NRG1, GIT2, CYP2W1, GFPT1, WIF1, PRKD2, RBMXL2,
COBL, JHY, E2F2, LLGL1, TBC1D2B, LOC100129648, MICOS10P1, FAM135A, SYNGR3, ZNF778, CDK11A, DYSF, LAGE3, TMUB2, PJA2, APC2, ASMT, ZNF221, TAAR5, FBXW7, HABP4, GSK3A, RAB3D, ACSL4, KCNA1,
GPR12, CT62, TEX13A, BAHD1, HDAC11, POM121L2, CARS1, WSCD2, RGS6, SMPD1, F7, ZNF821, FAM163A, RPS14, LCT, ITSN2, TRIM23, ELOB, NFYA, SPINT2, HERC4, COLEC10, HNF4A, TCL6, MGAT3,
ZNF770, PCDHA6, PHF24, TSPO2, TM2D1, GFM1, OAZ2, AHI1, CCDC33, MET, SPHK2, ARHGAP22, MGC2889, DBH, NPTX1, NR1D2, AURKC, ZNF324, RGS19, RCBTB1, PRKAR1B, SEL1L3, MMP24, CDC37, VDR,
WWOX, CD28, GRIN2B, NAB1, OR12D3, SERHL2, SCRIB, IFFO1, NPPA, SPATA2, PHF7, SPSB3, SLC5A4, TPD52, SDHAP1, USP53, FURIN, FLJ20712, LY6G6D, MTNAP1, TAS2R14, C2CD2L, OR7A17, ADI1, HAND2,
TICAM1, CEACAM21, KDM5B, LINC00652, MYH3, PLA2R1, AUP1, PRKG1, EFCAB6, KCTD5, BAZ2A, SNX19, KLF17P1, LPAR2, NFS1, LOXL2, NPY4R, RNF17, TOP6BL, RPS2P45, YAF2, CHRM2, LOC100130331, ID2, MUC6,
BTN2A3P, COPS7B, GFUS, PGGT1B, KCNQ3, LRRC36, IFNA14, KLKB1, OR7E19P, RRP8, ZDHHC17, OARD1, ABCA6, SLC67A2, TNP2, PDC, ARAP2, LILRA5, MMP8, SYN2, YIPF4, SYN3, DRC3, ZNF45, EXOC5,
VTI1B, ATPAF2, RAD17, RASA1, PDCD4, FGD2, FKBP1A, ZCCHC4, FGF5, STK38L, ZNF574, BAG5, YY2, SAYSD1, SLITRK3, YTHDC2, GRIP1, EHD1, DOCK3, STAT5B, ADAMTS9, LINC01558, XPO7, RRAGA, TTBK2,
CDADC1, EPHA5, ADRB2, CYP2B6, TBC1D10B, IL1RAPL2, EPN1, LCOR, FSCN2, AAAS, PALS1, DLX6, TLX2, ZBTB7A, ASB1, EPOR, EXD2, CEP164, HRAS, MTA1, TNP1, PSG11, KCNB2, TRAP1, BFSP2,
LOC100093698, TIAM2, LUZP4, SNRNP70, PAX8, CHL1, USP29, ARNT, GPN3, VCAN, HDLBP, NFX1, SUGP1, MSI1, WBP4, NCOR2, OCLM, CAMK2A, GADD45A, ZNF154, NHERF2, KLHL35, TAPT1, ABCA11P, ACKR5,
PGCKA1, ZNF224, FAM182B, PPP3R1, LCP2, RALGAPB, CD68, TUBGCP2, PEX11A, TJP1, RIOK3, EDA, ZNF200, PRPF6, TRAF6, ZNF460, P4HTM, MTNR1A, ADAM20, PRO2964, CCNO, CCL27, SCO2, NUDT6, ATG12,
SLC22A17, ARFGAP3, PLCB1, RHEB, BTN2A1, THRB, ZNF215, STIM1, PROZ, RDH8, CFAP46, NXPH4, SELPLG, ZNF384, VN1R1, PRO2012, SLC12A4, CYP4A22, GOLT1B, HERC6, PHOX2B, ALDH1L1, SIK3, RHOT2, PRY

Down-regulated or lower (300):
SNTB2, FDPS, PIGQ, TRIM14, CHRNA4, TRPC7, RBMX, ENOSF1, LINC02249, FEN1, HCRT, OSBPL2, DCLRE1B, KCND1, HS3ST3A1, MT1G, PVT1, TRIM24, TTLL12, RPLP0, CST5, SPTBN4, DTYMK, SUPT7L, VIM,
CYB561, CABP2, NSL1, ITSN1, RRP9, PHLPP2, KIF1B, CIZ1, IQGAP2, BAK1, SLC23A2, MAST2, HDHD5, PTGIS, GABRD, CSNK1A1, SRD5A1, NSDHL, DUSP13B, NR0B2, ADRA1D, CDC27, HEATR3, PTPRN, KLHL25,
MLL4, DENND4C, ADPGK, SEMA4G, CHD9, SMO, ZKSCAN7, AUNIP, ROS1, ZFP37, GAN, CHST8, MTHFS, GPR143, ZNF41, MCOLN3, WSCD1, MACROD1, ASMTL-AS1, NLGN3, KRTAP5-9, LRIT1, POLG, PPP1CC, CDH16,
PPY2P, SACK1E, KCNC2, TBL1Y, SMC3, ZNF174, GABRG3, ZFTA, MOS, TCAF1, PPP4R2, TSR3, PPM1B, RRM2, TPSG1, RPS3A, HAUS7, AMOT, RNF122, ATF7IP, GPR15, HTR1D, MDM4, VPS33B, GNL3LP1,
GAL3ST4, MCM3AP-AS1, PLIN2, PHC3, CLN6, COL19A1, UBE2Q1, DNAJC8, AMBRA1, OSTM1, B9D1, RAP2B, E2F1, GPRC5B, ECT2, GABPA, NANS, URB2, WDR70, KIF18B, RSPH14, NHEJ1, CCDC86, DAP3, IDE,
C2, HSD17B7, EXO1, ORC5, TRPM8, LARGE1, PIK3R4, AQP2, TFR2, EXOSC2, TXNRD2, WRN, HOXB3, SIKE1, C5, PCDHB6, PPT2, SCLY, NOVA1, FKBP14, PBX2, COPS8, TARDBP, PSMD5, ROR2,
MTMR12, NR0B1, PDCD2, ASAH1, RFC5, MPDU1, ENOX2, HLA-DRB6, ISG20L2, RLBP1, CCDC51, C5orf15, PBRM1, SLC9A2, SLC26A6, DGKD, FLJ11710, NMT1, STARD8, FAM120C, DHX57, SNN, SLC18A1, PSMC2, BRS3,
PAX3, PLEKHM1, PCDHB11, WNT2B, MMP27, EOGT, TNFRSF8, TIMM10, BMP8B, H2AP, DONSON, NIPSNAP1, TIMELESS, IFT81, YME1L1, APRT, PDK3, USP16, VWA7, APBB1, NCS1, EEF1A1, SLC9A7, CACNA1B, ERMP1,
TDP2, PGS1, FAM120A, TYW2, LRCH3, DNA2, SMNDC1, PTCD1, LIPE, FKBP6, KIF24, AAGAB, NCLN, RPL41, POLR3B, HOXD9, PDX1, ADAM10, CCS, PALB2, CADM4, CEP192, RPS18, CELF1, CSNK2B,
RPL32, GEMIN6, TCF7L2, FECH, RRP1B, RFX7, ASIC3, GALNT1, RBM6, DAPP1, AFF1, CLCN2, NR2F2, MRPS11, SMAD4, METTL1, CST2, RBM12, GINS3, SERPINA5, PDHX, COMMD10, RPL10A, VPS26C, CACNG4,
SLC16A1, SIGLEC7, MRM1, ANP32CP, LSAMP, PCBP3, TOMM70, TMCO6, FGF23, NCAPH, MTHFR, CSNK1G1, FKBP4, LHX5, SCNN1G, ERO1B, PBK, RCAN3, TMEM74B, PCDHB12, CRACDL, LOC100507284, CLPS, SPON2, HLA-DPA1,
LYRM4, OR10C1, TTC17, PI4KB, HS3ST3B1, NR2C1, SMAD2, ESPL1, RPL23A, TOP3A, PKMYT1, ASH2L, MRPS14, PLK4, CRADD, LSM2, KIAA1661, PCDHA3, LYZL6, EXOC6B, TRDMT1, POU3F1, FARS2, XRCC6, GNPDA1
